# LJP006 SKBR3 24H-QL-X-138-10

Organism: Homo sapiens
Source: Enrichr library LINCS L1000 Chem Pert
Set type: genes differentially expressed after treatment with a drug or compound
Resource: https://clue.io/

Up-regulated or higher (173):
RNMT, CEP350, ZNF292, FNBP4, RHOBTB3, H2BC12L, NOTCH2NLA, ADM, GOLPH3L, ELF1, ANKRD10, GLUL, ATXN1, ARID5B, SCGB1D2, IRS2, SCGB2A1, RAB9A, CHIC2, VAV3, IL6R, NAMPT, PTX3, KHDC4, PIK3R4,
TFF3, TBC1D15, HNRNPA1, CPD, SMIM7, N4BP2L2, NBR1, GRB7, SDCBP, SCYL3, HBP1, PSPC1, FOXO3, SECISBP2L, PCGF1, ZNF217, UBE2C, TUT7, PEG3, CBLB, CTH, NR3C1, TNFSF10, TXNIP, N4BP2L1,
RRAS2, CDK7, BNIP3L, TTC17, PRPF4, BCL6, TNS3, HMOX1, CDK12, NFAT5, S100A12, TCN1, SEC24B, RAB13, XIST, PLIN2, MED1, FOXO4, UFM1, DLK1, SNAPC1, PLK1, BRD2, KDM6A, KRCC1,
RND3, H2AC11, HES1, WEE1, MT1E, ARCN1, NEAT1, H2AC6, CLK4, RNF113A, CITED2, BIRC3, ATP5MC2, SMAD3, MT1HL1, KDM3A, MBNL2, NBPF10, PNRC1, TFAP2C, LGALS3, CHRM3, ANKRD28, RAB5A, H2AC8,
GNE, KRAS, TSC22D3, CCNG2, PDGFC, SNHG32, TIPARP, PLCB4, RPL38, PDCD4, PPP1R15A, IRS1, ACBD3, WASHC4, CRABP1, LYST, ACTMAP, TEX10, SIRT1, SWAP70, H2BC6, ATF7IP, ZNF451, RYBP, DDB2,
ABCA1, H1-0, CDC14B, HMMR, PHF3, GSTZ1, IL6, DUSP14, OSER1, ZNF91, CDKN1B, ERAP2, MVP, MXI1, ZBTB18, PER2, SYF2, ELF5, H1-2, CALML5, SGCE, SLC19A2, STAG2, DNAJC12, CHI3L1,
AURKA, RSRC2, IFRD1, SLC31A2, ZMYM2, CRBN, NEFL, MID1, TCF7L2, KLHL24, H2BC5, ZNF24, FGF13, GADD45B, SORBS3, S100P, STAT3, H2BC12, DDIT3, RIOK3, BLVRA, FOXD1, ENPP1

Down-regulated or lower (153):
TMEM147, WFDC1, CLNS1A, NELL2, COTL1, ICMT, TMEM50B, LIMCH1, SCD, LGALS4, COL3A1, SPARCL1, PPIC, RDH11, DHCR7, TUBA4A, C3, GZMA, PHGDH, RCN2, GPD1L, CKB, RTN1, CALD1, PNP,
KIAA0930, ALDH1A3, EPB41L3, CTSH, SELENOW, CKLF, CD47, KRT6A, RRM2, BST2, FASN, MAT2A, HNRNPAB, CXCL13, GZMK, SRM, NUP210, MALL, CHD1L, FABP5, MYBL2, HSPA1A, CHGB, AGT, SPINK2,
ALDH1A1, TFDP1, TARBP1, LUM, DHCR24, ANPEP, EIF1AY, RGS4, ZMIZ1, CD2, AEBP1, RBP4, PFKP, FXYD5, TPM2, APOC1, DERL1, ENOSF1, PRKDC, AQP3, TACSTD2, PTDSS1, CPQ, EDNRA, SDC1,
MGP, CA12, SERPINE1, RARRES1, ARPC1B, ASNS, ACLY, CNN1, PDIA4, MYH11, ITGA4, ERMP1, LRPAP1, CD24, IGHM, HACD3, SFN, PYCR1, CDC25A, PSIP1, SLC7A5, ATP1B3, CD52, TPD52, SNN,
LYZ, TPM1, THBS1, KRT5, CD53, LRP8, PLBD1, CTSZ, PLN, PDE8B, TM4SF1, FGFR3, MYCBP, ITGB2, CPE, PTGDS, SLC2A5, GSTM3, AMD1, ADAMDEC1, AKR1B10, KRT6B, HPRT1, CTPS1, ELOVL6,
ITGA6, CSTA, SORBS1, LAPTM4B, S100A2, NES, BGN, YWHAB, DES, AKT1, COL5A1, RPS4Y1, COL4A5, C1QBP, ME2, SLC16A1, LYPLA1, CALM1, EFEMP1, HSPA8, DDX3Y, RGS1, TYMS, HOPX, CSRP1,
IRAK1, CYP4B1, KCTD12
